Gene set: CPC001 HA1E 24H-gr 127935 hydrochloride-10.0
Species: Homo sapiens
Database: Enrichr library LINCS L1000 Chem Pert
Set type: genes differentially expressed after treatment with a drug or compound
Resource: https://clue.io/

Up-regulated or higher (134):
- ABCC5 (ATP binding cassette subfamily C member 5)
- ACOX1 (acyl-CoA oxidase 1)
- ADAMTS7 (ADAM metallopeptidase with thrombospondin type 1 motif 7)
- ADAR (adenosine deaminase RNA specific)
- ADCY3 (adenylate cyclase 3)
- ADCY9 (adenylate cyclase 9)
- AHR (aryl hydrocarbon receptor)
- AKIRIN2-AS1
- AKR1A1 (aldo-keto reductase family 1 member A1)
- AKR1D1 (aldo-keto reductase family 1 member D1)
- ALG12 (ALG12 alpha-1,6-mannosyltransferase)
- ALX3 (ALX homeobox 3)
- AMACR (alpha-methylacyl-CoA racemase)
- AMN (amnion associated transmembrane protein)
- ANK2 (ankyrin 2)
- ANKMY1 (ankyrin repeat and MYND domain containing 1)
- APEH (acylaminoacyl-peptide hydrolase)
- APOE (apolipoprotein E)
- APOOL (apolipoprotein O like)
- AQP7 (aquaporin 7)
- ARHGAP28 (Rho GTPase activating protein 28)
- ATXN2L (ataxin 2 like)
- BATF (basic leucine zipper ATF-like transcription factor)
- BCKDK (branched chain keto acid dehydrogenase kinase)
- BCL10 (BCL10 immune signaling adaptor)
- BCL2L10 (BCL2 like 10)
- BDH2 (3-hydroxybutyrate dehydrogenase 2)
- BHLHE40 (basic helix-loop-helix family member e40)
- BIN3-IT1 (BIN3 intronic transcript 1)
- BTN3A2 (butyrophilin subfamily 3 member A2)
- CA12 (carbonic anhydrase 12)
- CA4 (carbonic anhydrase 4)
- CACNA1D (calcium voltage-gated channel subunit alpha1 D)
- CACYBP (calcyclin binding protein)
- CALU (calumenin)
- CAMSAP2 (calmodulin regulated spectrin associated protein family member 2)
- CBFA2T2 (CBFA2/RUNX1 partner transcriptional co-repressor 2)
- CCDC144A (coiled-coil domain containing 144A)
- CCDC15 (coiled-coil domain containing 15)
- CCNA2 (cyclin A2)
- CDC42EP4 (CDC42 effector protein 4)
- CDC45 (cell division cycle 45)
- CDK13 (cyclin dependent kinase 13)
- CDK4 (cyclin dependent kinase 4)
- CDV3 (CDV3 homolog)
- CEP76 (centrosomal protein 76)
- CGGBP1 (CGG triplet repeat binding protein 1)
- CHRDL1 (chordin like 1)
- CLASP2 (cytoplasmic linker associated protein 2)
- CLIP1 (CAP-Gly domain containing linker protein 1)
- CLPX (caseinolytic mitochondrial matrix peptidase chaperone subunit X)
- COL1A1 (collagen type I alpha 1 chain)
- COL4A3 (collagen type IV alpha 3 chain)
- COMMD4 (COMM domain containing 4)
- CPSF7 (cleavage and polyadenylation specific factor 7)
- CRBN (cereblon)
- CREB1 (cAMP responsive element binding protein 1)
- CROCCP3 (CROCC pseudogene 3)
- CSF3R (colony stimulating factor 3 receptor)
- CYP2E1 (cytochrome P450 family 2 subfamily E member 1)
- DGCR8 (DGCR8 microprocessor complex subunit)
- DHTKD1 (dehydrogenase E1 and transketolase domain containing 1)
- DHX9 (DExH-box helicase 9)
- DPF2 (double PHD fingers 2)
- DPT (dermatopontin)
- DSG2 (desmoglein 2)
- DTL (denticleless E3 ubiquitin protein ligase adapter)
- ECPAS (Ecm29 proteasome adaptor and scaffold)
- EIF1AX (eukaryotic translation initiation factor 1A X-linked)
- ELP4 (elongator acetyltransferase complex subunit 4)
- EPHA3 (EPH receptor A3)
- FAM135A (family with sequence similarity 135 member A)
- FBLN1 (fibulin 1)
- FBXO9 (F-box protein 9)
- FERMT2 (FERM domain containing kindlin 2)
- FKBP1A (FKBP prolyl isomerase 1A)
- FOXD2 (forkhead box D2)
- FRS2 (fibroblast growth factor receptor substrate 2)
- FZR1 (fizzy and cell division cycle 20 related 1)
- GABRP (gamma-aminobutyric acid type A receptor subunit pi)
- GNB5 (G protein subunit beta 5)
- GP2 (glycoprotein 2)
- GPATCH1 (G-patch domain containing 1)
- GPER1 (G protein-coupled estrogen receptor 1)
- GRIN1 (glutamate ionotropic receptor NMDA type subunit 1)
- GTF2E2 (general transcription factor IIE subunit 2)
- GTPBP8 (GTP binding protein 8)
- HDAC6 (histone deacetylase 6)
- HERC5 (HECT and RLD domain containing E3 ubiquitin protein ligase 5)
- HFE (homeostatic iron regulator)
- HK1 (hexokinase 1)
- HUS1 (HUS1 checkpoint clamp component)
- IMPG1 (interphotoreceptor matrix proteoglycan 1)
- IPPK (inositol-pentakisphosphate 2-kinase)
- ITPK1 (inositol-tetrakisphosphate 1-kinase)
- KCNJ12 (potassium inwardly rectifying channel subfamily J member 12)
- KLHL27 (kelch like family member 27)
- LEPR (leptin receptor)
- MAB21L1 (mab-21 like 1)
- MAPRE3 (microtubule associated protein RP/EB family member 3)
- MSH6 (mutS homolog 6)
- NAXD (NAD(P)HX dehydratase)
- NOTCH1 (notch receptor 1)
- NRXN2 (neurexin 2)
- NTRK2 (neurotrophic receptor tyrosine kinase 2)
- PCM1 (pericentriolar material 1)
- PGGHG (protein-glucosylgalactosylhydroxylysine glucosidase)
- PKP3 (plakophilin 3)
- PLA2G2E (phospholipase A2 group IIE)
- PLPBP (pyridoxal phosphate binding protein)
- PLS1 (plastin 1)
- PMAIP1 (phorbol-12-myristate-13-acetate-induced protein 1)
- PMM2 (phosphomannomutase 2)
- PPP1CA (protein phosphatase 1 catalytic subunit alpha)
- PRAF2 (PRA1 domain family member 2)
- PRPF18 (pre-mRNA processing factor 18)
- PTK2B (protein tyrosine kinase 2 beta)
- PTPRF (protein tyrosine phosphatase receptor type F)
- RFC5 (replication factor C subunit 5)
- RHOV (ras homolog family member V)
- RUSF1 (RUS family member 1)
- RUVBL1 (RuvB like AAA ATPase 1)
- SCCPDH (saccharopine dehydrogenase (putative))
- STK10 (serine/threonine kinase 10)
- TAX1BP1 (Tax1 binding protein 1)
- TFAP2A (transcription factor AP-2 alpha)
- TMEM50A (transmembrane protein 50A)
- UBR5 (ubiquitin protein ligase E3 component n-recognin 5)
- UTP25 (UTP25 small subunit processome component)
- ZNF329 (zinc finger protein 329)
- ZWILCH (zwilch kinetochore protein)
- ZWINT (ZW10 interacting kinetochore protein)
- ZXDB (zinc finger X-linked duplicated B)
- ZXDC (ZXD family zinc finger C)

Down-regulated or lower (112):
ELAVL4, ZSCAN16, SMC4, TSKU, ATP2C1, C11orf71, CXCR3, HFE, ZSCAN12, ZYX, ZNF862, CYP51A1, CORO1A, CRHR1, NFATC4, REX1BD, HNRNPH2, CCDC59, FMO2, AKT1, ADRA2B, AK1, ADSS2, DDX6, CTDSP1,
CSF2RA, CHD7, AGFG2, EEF1D, CNIH1, CSGALNACT2, ALG6, CHRNA5, OR10J1, ZNF93, ZZEF1, PC, ACRV1, FBP2, CCL18, NTRK2, ADCK2, EPB41L2, MIR9-1HG, SLC5A6, IFT74, FAM13A, EPB41L1, NOP14-AS1, CDKN2D,
FKBP4, TBC1D9B, ADAM3A, ARFIP1, MCUR1, MUC1, RALGDS, XBP1, CCND2, CDC42EP2, CETN2, EXT2, DDX28, CLASP2, CTDP1, ITPR1, TCERG1, ITGB3, ME2, BTD, NOLC1, ADRA2A, ARID5B, GMFB, C14orf93,
PRCP, ZRSR2, HEMK1, BCLAF1, CFLAR, POP4, PIK3C2B, CALU, CATSPERG, CTBP2, CDK13, HMGCS1, CLSTN1, KCTD5, BAP1, DNAJC22, NOS2, GOLGA1, CACNG4, FIRRM, HTRA1, EED, BRD4, URI1, BTN2A2,
ZPBP, CCNF, FNDC4, NOX4, ISL1, CXXC1, RGS2, PTPN1, PCLAF, ADRB3, PTPRC, CADM1
